CPC006 A549 6H-ag14361-25.0
Homo sapiens, Enrichr library LINCS L1000 Chem Pert

Set type: genes differentially expressed after treatment with a drug or compound
Resource: https://clue.io/

Up-regulated or higher (71):
- ABCA5 (ATP binding cassette subfamily A member 5)
- ABCA6 (ATP binding cassette subfamily A member 6)
- ADCK2 (aarF domain containing kinase 2)
- AKR1B1 (aldo-keto reductase family 1 member B)
- ALG12 (ALG12 alpha-1,6-mannosyltransferase)
- ALG8 (ALG8 alpha-1,3-glucosyltransferase)
- ALPK1 (alpha kinase 1)
- AP1S1 (adaptor related protein complex 1 subunit sigma 1)
- APOE (apolipoprotein E)
- ARHGAP35 (Rho GTPase activating protein 35)
- ART3 (ADP-ribosyltransferase 3 (inactive))
- ATG9A (autophagy related 9A)
- ATP2B3 (ATPase plasma membrane Ca2+ transporting 3)
- ATP5PF (ATP synthase peripheral stalk subunit F6)
- BEX4 (brain expressed X-linked 4)
- BHMT2 (betaine--homocysteine S-methyltransferase 2)
- BNIP3L (BCL2 interacting protein 3 like)
- CARHSP1 (calcium regulated heat stable protein 1)
- CASKIN2 (CASK interacting protein 2)
- CAST (calpastatin)
- CBLB (Cbl proto-oncogene B)
- CCL5 (C-C motif chemokine ligand 5)
- CCN2 (cellular communication network factor 2)
- CNPY3 (canopy FGF signaling regulator 3)
- CREB3L1 (cAMP responsive element binding protein 3 like 1)
- CTBP2 (C-terminal binding protein 2)
- DDB2 (damage specific DNA binding protein 2)
- DDX31 (DEAD-box helicase 31)
- DEFB1 (defensin beta 1)
- E2F1 (E2F transcription factor 1)
- EHMT1 (euchromatic histone lysine methyltransferase 1)
- FAM163A (family with sequence similarity 163 member A)
- FOXC2 (forkhead box C2)
- FTSJ1 (FtsJ RNA 2'-O-methyltransferase 1)
- GAPDH (glyceraldehyde-3-phosphate dehydrogenase)
- GAR1 (GAR1 ribonucleoprotein)
- GINS3 (GINS complex subunit 3)
- GNL3L (G protein nucleolar 3 like)
- HACD3 (3-hydroxyacyl-CoA dehydratase 3)
- HLF (HLF transcription factor, PAR bZIP family member)
- HLTF (helicase like transcription factor)
- HOXA10 (homeobox A10)
- HUNK (hormonally up-regulated Neu-associated kinase)
- HUS1 (HUS1 checkpoint clamp component)
- ICAM1 (intercellular adhesion molecule 1)
- IFT74 (intraflagellar transport 74)
- IL12A (interleukin 12A)
- INHBE (inhibin subunit beta E)
- ITCH (itchy E3 ubiquitin protein ligase)
- KDR (kinase insert domain receptor)
- KIF14 (kinesin family member 14)
- L1CAM (L1 cell adhesion molecule)
- LIG3 (DNA ligase 3)
- LINS1 (lines homolog 1)
- LOC220594
- MKKS (MKKS centrosomal shuttling protein)
- PLCB3 (phospholipase C beta 3)
- PSMB4 (proteasome 20S subunit beta 4)
- PYY (peptide YY)
- RAC2 (Rac family small GTPase 2)
- RASA1 (RAS p21 protein activator 1)
- SLC5A6 (solute carrier family 5 member 6)
- SYNRG (synergin gamma)
- TANC2 (tetratricopeptide repeat, ankyrin repeat and coiled-coil containing 2)
- TDRD3 (tudor domain containing 3)
- TMEM63A (transmembrane protein 63A)
- TNPO2 (transportin 2)
- TRAM2 (translocation associated membrane protein 2)
- ULK2 (unc-51 like autophagy activating kinase 2)
- USP14 (ubiquitin specific peptidase 14)
- ZKSCAN4 (zinc finger with KRAB and SCAN domains 4)

Down-regulated or lower (72):
ABCC3, ACHE, ADCY2, ADH5, ADSL, AGPAT5, AMPD1, APOBEC3G, APOC1, APPBP2, ARRB2, ASAP1, ASB4, ATG12, ATP6V0A1, B3GALT1, BCAN, BCAT2, BECN1, BEND5, BTD, CALML5, CCKBR, CDC14B, CDH8,
CEP85, CIAO3, CILP, CLCA2, CNDP2, COPZ2, CSRP1, CTSS, CTSZ, CUL4A, CUL9, CXCL3, CXCL5, DIAPH1, DSP, DUT, ECPAS, ENPP1, FANCI, FBXO9, FOXG1, FST, GGT1, GJB3, GTF2E2,
HLA-DRA, HNRNPH2, ICAM3, ITGB5, KCTD5, KIAA0319L, KIF2C, MDN1, MOK, NPR2, OSGIN1, PGM1, PPID, PSMA7, PTPN13, PTPRF, RGS10, RPA3, SIGLEC7, TMEM230, TPI1, TUBB6
